Organism: Homo sapiens
Source: CM4AI KOLF21J CRISPRi Gene Perturbation Atlas, Harmonizome

Up-regulated genes (243):
AATF, ABCA1, ACOD1, ACRBP, ADCY3, AICDA, AJM1, ANGPTL8, ANKRD49, ANKRD55, ANXA1, ARHGAP11A, ARL5C, ASB9, ATOH8, ATP6V0A2, AWAT1, AZGP1, B3GNT6, BEAN1, BMP5, C10orf53, C10orf90, C19orf73, C19orf85,
C1orf141, C1orf53, C20orf204, C4orf54, C8orf48, CAPN13, CAPN8, CBLN2, CCDC187, CCDC9B, CCN5, CCR4, CD79B, CDHR5, CDKN2B, CEACAM8, CELA2A, CFHR3, CHCT1, CIMAP1D, CIROP, CLEC2A, CNTRL, COL5A1, CORT,
COX6A2, COX7A1, CRYM, CST6, CTXND2, CXCL1, CXCL14, CYP4F22, DAO, DCK, DES, DHRS9, DLK2, DMAC2L, DNTT, DOHH, DUS4L, EBI3, EFCAB3, EID1, ELF4, ENTHD1, EPHB3, EPM2AIP1, ERICH4,
ERVW-1, ESPNL, ESX1, EVPL, EXD3, F11, FABP12, FAM186B, FOLR1, FOXF2, FOXG1, GBP1, GIPC3, GJA3, GMNC, GPR149, GREM1, GYS2, H3-5, H3C14, HAL, HBA1, HBB, HEATR9, HES2,
HPX, HSD3B7, IFT20, IL17B, IL1A, IL5RA, IRX5, ITPRIP, IZUMO1, KCNA7, KCNIP3, KLHL1, KPNA7, KRT17, LAMA4, LCNL1, LOC124906892, LORICRIN, LRRC32, MAGIX, MBP, MDFIC2, MED11, MED12L, MGAM,
MIIP, MIMS1, MLN, MMP8, MS4A14, MTA2, MTNR1B, MYCBPAP, MYL10, NEDD1, NLRC3, NMUR2, NOD1, NOG, NUTM2D, OLIG1, OR11G2, OR14A16, OR1C1, OR1L6, OR2A12, OR2B2, OR51I2, OR51M1, OR52I2,
OR56A3, OR8A1, P2RX1, PEAR1, PEX14, PGA4, PHACTR3, PI4K2B, PLA2G12B, PNLIPRP1, PNMA8B, POTEI, POTEJ, PRDM1, PRRT4, PRSS21, PSMA8, RBBP5, RGCC, RGPD1, RGS11, RHOB, RNASE9, RNF222, RSRP1,
RTL5, SCML4, SDSL, SEPTIN12, SEPTIN3, SERPINC1, SLC28A2, SLC39A6, SLC5A1, SLC6A13, SLC6A2, SLC9A4, SMCO4, SMIM32, SMIM36, SPAG8, SPDYC, SPINK1, SPTAN1, SRI, SSX1, STEAP3, STXBP1, SURF4, TERF1,
TESPA1, TEX54, TEX55, TG, TIGD3, TLDC2, TMA7B, TMEM121, TMEM132E, TMEM139, TMEM225B, TMPPE, TMPRSS4, TNF, TNFAIP3, TPPP3, TPRX1, TRABD, TRADD, TRMT1, TRPV3, TSPAN8, TTC8, TTLL5, UBE2D2,
UBQLNL, UNC80, USP17L2, USP26, UTS2, VN1R2, WDR97, WEE2, WFDC1, WIZ, WNT3A, XKR3, ZNF19, ZNF260, ZNF396, ZNF501, ZNF726, ZPLD1

Silenced gene: ATG9B
